Organism: Homo sapiens
Source: Harmonizome dataset LINCS L1000 CMAP Signatures of Differentially Expressed Genes for Small Molecules
Set type: small molecule perturbation
Association: gene-small molecule associations by differential expression of gene following small molecule perturbation
Measurement: gene expression by L1000 assay

Increased expression (66):
- TSPAN8 (tetraspanin 8)
- ADGRG6 (adhesion G protein-coupled receptor G6)
- SNX10 (sorting nexin 10)
- XIST (X inactive specific transcript)
- FLRT2 (fibronectin leucine rich transmembrane protein 2)
- SOX11 (SRY-box transcription factor 11)
- LTBP3 (latent transforming growth factor beta binding protein 3)
- REEP1 (receptor accessory protein 1)
- LUM (lumican)
- SLC1A1 (solute carrier family 1 member 1)
- TMSB15A (thymosin beta 15A)
- MAGEA6 (MAGE family member A6)
- MXRA5 (matrix remodeling associated 5)
- SATB1 (SATB homeobox 1)
- COBLL1 (cordon-bleu WH2 repeat protein like 1)
- NRP1 (neuropilin 1)
- APOD (apolipoprotein D)
- TSPAN13 (tetraspanin 13)
- OLFM1 (olfactomedin 1)
- MACROH2A1 (macroH2A.1 histone)
- ITM2A (integral membrane protein 2A)
- GULP1 (GULP PTB domain containing engulfment adaptor 1)
- MAGEA3 (MAGE family member A3)
- KMO (kynurenine 3-monooxygenase)
- TFPI (tissue factor pathway inhibitor)
- EIF5A (eukaryotic translation initiation factor 5A)
- NDN (necdin, MAGE family member)
- ST6GAL1 (ST6 beta-galactoside alpha-2,6-sialyltransferase 1)
- ALCAM (activated leukocyte cell adhesion molecule)
- SELL (selectin L)
- RARRES1 (retinoic acid receptor responder 1)
- TPD52L1 (TPD52 like 1)
- DBI (diazepam binding inhibitor, acyl-CoA binding protein)
- RBP1 (retinol binding protein 1)
- ECM1 (extracellular matrix protein 1)
- LSM4 (LSM4 homolog, U6 small nuclear RNA and mRNA degradation associated)
- COMP (cartilage oligomeric matrix protein)
- GNPTAB (N-acetylglucosamine-1-phosphate transferase subunits alpha and beta)
- COL3A1 (collagen type III alpha 1 chain)
- BCHE (butyrylcholinesterase)
- VWA5A (von Willebrand factor A domain containing 5A)
- MET (MET proto-oncogene, receptor tyrosine kinase)
- MTUS1 (microtubule associated scaffold protein 1)
- GUSBP3 (GUSB pseudogene 3)
- PEX11A (peroxisomal biogenesis factor 11 alpha)
- ABHD6 (abhydrolase domain containing 6, acylglycerol lipase)
- C1orf115 (chromosome 1 open reading frame 115)
- NTS (neurotensin)
- IDH2 (isocitrate dehydrogenase (NADP(+)) 2)
- CLGN (calmegin)
- SORD (sorbitol dehydrogenase)
- OSBPL10 (oxysterol binding protein like 10)
- DCN (decorin)
- STEAP1 (STEAP family member 1)
- SCD (stearoyl-CoA desaturase)
- AGR2 (anterior gradient 2, protein disulphide isomerase family member)
- 1060P11.3
- PAPSS2 (3'-phosphoadenosine 5'-phosphosulfate synthase 2)
- QPRT (quinolinate phosphoribosyltransferase)
- SERPINE2 (serpin family E member 2)
- ISG15 (ISG15 ubiquitin like modifier)
- KIF5B (kinesin family member 5B)
- NUPR1 (nuclear protein 1, transcriptional regulator)
- SLCO1B3 (solute carrier organic anion transporter family member 1B3)
- FZD6 (frizzled class receptor 6)
- RGS10 (regulator of G protein signaling 10)

Decreased expression (166):
ABL1, ADAMTS1, ADM, ADO, APOLD1, AREG, ARID4B, ARL4C, ATF3, ATP1B1, BCL10, BCL3, BHLHE40, BIRC3, BMP2, BTG1, BTG2, CA2, CBLB, CCL5, CCNF, CCNL1, CD24, CDC25A, CDC42EP4,
CDCA4, CDKN1B, CDKN2AIP, CEBPB, CEBPD, CEBPG, CHIC2, CLP1, CRABP1, CXCL8, DDIT3, DDIT4, DDX3Y, DEFA4, DEFB1, DLC1, DNAJB1, DUSP1, DUSP4, DUSP5, DUSP6, DUSP7, DYRK2, ELANE, ELF4,
ENPP2, EREG, ETS2, FASTKD5, FEM1B, FEM1C, FHL2, FOSL1, FOXG1, FZD7, GADD45A, GADD45B, GAREM1, GEM, HBEGF, HES1, HILPDA, HMOX1, ICAM1, IER2, IER5, IFRD1, INAVA, IRF1, IRS2,
ITPKC, JMJD6, JUN, JUNB, JUND, KBTBD2, KDM5D, KLF10, KLF2, KLF4, KLF6, KLF9, KLHL21, KRT14, KRT6B, LMNA, MAFF, MAPK6, MARCKS, MCL1, MED17, MID1IP1, MIR22HG, MYC, NAMPT,
NEDD4L, NFKBIA, NR4A3, NRIP1, NUP153, NXT1, OSER1, PDGFA, PER2, PHLDA1, PIM1, PLAGL2, PLPP3, PPP1R15A, PRTN3, PTX3, RAP2B, RBM15, RELB, RGS1, RGS2, RHOB, RND1, RYBP, SDC4,
SEMA4C, SERPINB2, SERTAD2, SERTAD3, SGK1, SIK1, SINHCAF, SMAD3, SMAD7, SOX4, SOX9, SPP1, SPRY2, SRGN, SUV39H1, TACSTD2, TCN1, TFF3, TGIF1, TICAM1, TIPARP, TJP2, TNFAIP3, TNPO1, TOB1,
TOB2, TSC22D2, TUFT1, UPP1, VEGFA, VEZF1, WEE1, YTHDF1, ZC3H12A, ZFAND5, ZFP36, ZFP36L1, ZFP36L2, ZNF217, ZNF24, ZNF281

Gene set: BRD-K79090631_CGP-60474_HME1_3_h_0.04_um
